RRM2
Homo sapiens, Harmonizome dataset CM4AI KOLF21J CRISPRi Gene Perturbation Atlas

ribonucleotide reductase M2. This gene encodes one of two non-identical subunits for ribonucleotide reductase. This reductase catalyzes the formation of deoxyribonucleotides from ribonucleotides. Synthesis of the encoded protein (M2) is regulated in a cell-cycle dependent fashion. Transcription from this gene can initiate from alternative promoters, which results in two isoforms that differ in the lengths of their N-termini. Related pseudogenes have been identified on chromosomes 1 and X. [provided by RefSeq, Sep 2009] (NCBI Entrez Gene Database, 6241)

Set type: gene perturbation
Association: gene-gene perturbation associations by differential expression of gene A following perturbation of gene B
Measurement: gene expression by RNA-seq

Increased expression (191):
C1orf202, GCKR, IDI2, SLC51B, TRPM1, PRSS22, XKR7, LY6K, FOXD1, TAC1, SLC45A2, MAEL, NSG2, FGF7, PEAR1, ART4, H3-7, C22orf31, SMIM31, AMPD1, INSL6, ZNF284, IL22RA1, ASPG, ADTRP,
IGFL3, ASPDH, TUBB8, FETUB, CRISP2, ARHGAP30, KCNJ9, CDKN2B, MYOM3, TRPV5, DBH, PITX3, SCIN, PRSS21, APOL3, SPON2, FAM181B, CHRNB2, THSD1, DLL4, CRX, TMEM79, PCDH8, F7, IL17B,
SLC26A1, TACR2, MMD2, PRDM6, MYPN, MIOX, TMPRSS6, ABCC11, CCN3, DEPP1, MINAR2, JAML, CCDC190, DEFB131B, STPG3, TUBB8B, CTXND1, MS4A13, MC1R, GRHL3, LURAP1L, UPK3B, HLF, TMPRSS11F, DNMT3L,
OR2A2, PTTG2, AGT, HPR, OR8D4, TMEM235, ZIC4, CACNA1S, SCRT1, HAPLN1, SMIM45, IL17D, EDN3, SPATA4, CD53, CBX8, DRD4, EVPLL, SLC22A24, LRRK2, BEAN1, SLC32A1, IL21R, CTF1, SMKR1,
CLDN34, AMIGO2, S100Z, ANKRD65, LCN8, FAM163A, FGR, CRYBA1, LY6G6D, MYADML2, EFCAB12, NAT2, PPP1R27, SLC18A3, GOLGA8T, LRRC24, NYX, CSF1R, SLC17A8, CIMAP1B, SMIM17, TSPYL6, SYNGR4, INSM1, GPR68,
CD27, CCDC154, PCDHGB5, PF4V1, DDX4, AMER2, POTEF, RNF222, FGF10, PADI4, KCNJ10, IL32, ANGPTL3, AQP1, APOL6, CLCNKA, ST18, ANGPTL6, MSANTD1, TECRL, LANCL3, SLITRK1, PDCD1, P2RX3, PHOSPHO1,
ANKRD62, TOPAZ1, CDCP2, PPM1M, ZNF221, USP6, MINDY3, CS, CUBN, KLF3, SAFB, KRT10, RAVER1, SGO2, MCRIP2, CCDC157, ZSCAN1, CNNM2, ANKRD53, FEM1C, KIF24, CASP7, CORO2B, CCDC9, VAC14,
SLC35E1, API5, GAL, ATG9B, TLDC2, TMEM268, NCOA7, PHB1, MAPK10, C14orf132, EGF, IGF2R, SPOPL, SLC4A10, TCF3, FAIM

Decreased expression (81):
RRM2, GNG3, SMYD2, WFDC3, EBF4, BNIPL, NEURL1, TRIL, ELAPOR1, SLC5A9, TMEM88, IL11RA, GPR162, PLA2G10, TMEM150B, PRSS51, SLC23A1, ABCA13, RP1L1, GSTT2, PEAK3, FXYD3, CPTP, CCDC158, LDLRAP1,
MAP10, OXTR, CASQ1, RASSF6, KLHL10, UFSP1, CRYBA4, TRIM17, IRGM, GPR82, PRRT4, C11orf91, OR56A3, FNDC5, COX6B2, KCNH5, GRID1, SECISBP2, AAAS, KIAA1614, CALHM6, WNT5B, ZNF821, CCDC12, AEN,
ZNF764, RIN1, SRCIN1, RSPH14, TOX2, PDE4D, KIF5A, ZBTB8B, TMEM63B, PEX11G, NOXRED1, NAGS, FARP2, LEMD1, MUTYH, ZC3H7A, CNRIP1, TRIM69, LMNB1, GPD1L, P4HTM, DHX34, LYPLAL1, TXNDC9, SRCAP,
LMOD1, SCML1, RPL3, HLA-DRA, NIPSNAP3B, MGAT4B
